Organism: Homo sapiens
Source: Harmonizome dataset LINCS L1000 CMAP Chemical Perturbation Consensus Signatures
Set type: small molecule perturbation
Association: gene-small molecule associations by differential expression of gene following small molecule perturbation
Measurement: gene expression by L1000 assay

Increased expression (224):
MSRA, ADGRA3, RNASET2, DENND2D, FCGRT, CYRIA, HAO2, ECHDC2, GPRC5D, S100A6, ENOSF1, MOG, MS4A3, CEACAM8, RGL1, LILRA2, BPI, ZER1, DEFA4, PGLYRP1, P2RY13, CADPS2, FOXO3, SHTN1, TNMD,
KLF2, PRRG4, ITM2B, TGFA, TSPAN13, MMP8, SERPINI1, CPQ, TXK, MMUT, CA4, FHIT, CSF3, S100A12, TBC1D9, CFL1, CSRP2, SH3YL1, TMBIM4, TMEM144, PADI2, TBC1D30, CLN8, RPRM, MYL6,
USP14, ELAVL4, DDAH1, FLT1, DNASE1L3, IL18RAP, EEF1A1, CD63, NINJ2, MOBP, PLEKHO2, USP2, IL1B, SLC22A11, TSPAN14, RND3, UGT8, VEGFA, OSTM1, ARSB, NPL, TJAP1, RRAGC, COX6A1, F3,
CPED1, THBD, HSPA2, CPM, COLGALT2, SLC25A37, PEBP1, SIGLEC7, WDR45B, SLCO4C1, PLD1, SCAMP5, CHIC2, NMU, INPP5K, GIPC2, CADM3-AS1, KLF3, TEX10, NTAN1, RNF125, MTHFD2L, OAZ2, PRG2, TACC1,
TLR1, TENT5C, RNF130, MRAP, EPX, LITAF, CDH3, CST7, CCL23, PRDM1, P3H2, KIAA0319L, CREBL2, PELI2, ITIH2, CXCL3, BBOX1, ZNF835, PLBD1, NAV3, SERPINB1, ANAPC5, HOXA4, YES1, SLC17A6,
SLC47A1, CRYBB1, LDB2, DHRS7B, PLPBP, TRIB2, CLEC5A, RTN3, FICD, YIPF1, SERPINB2, HOXA5, MAP2K3, SLC22A6, SCAMP2, RNASE3, SLC13A1, VPS8, P2RY14, BDKRB1, CNTN2, COL4A5, PHF1, CLC, FCER1G,
ZNF271P, GNS, METTL9, RAPGEF5, RTF2, ARG1, SCGB1D1, TRAPPC9, A2M, MCUB, PDK1, SPINK4, PABPC4, TMEM158, KLRB1, SCGB1D2, PPT1, GALC, KCNE4, EPB41L3, RAP1B, PI3, SKAP2, CHMP2A, ZNF787,
PLAUR, ZNF189, KCTD3, HPCAL1, CAPN3, SPATA2, ELAVL2, MFSD1, HPGD, GBA3, CXCR2, BAG5, HPCAL4, TRMT2B, GOLGA8H, SNX3, ZNF394, KIR3DL1, TMT1A, FIG4, BSDC1, PIMREG, PRDX2, OGFRL1, NME8,
RAB36, ARHGEF4, SEPTIN4, MAOB, C1orf115, RNF122, HAGH, TRHDE, KPNA6, DPP8, COG7, PIK3C3, SELENBP1, PCCA, TMBIM6, PRKAR2A, PARP8, HEY2, PTN, FPR3, KCNS3, APTX, RNPS1, OPN3

Decreased expression (223):
MN1, LTA, CETN3, VGLL3, TNFAIP1, ZNF334, HOXC13, MAVS, HTRA2, ODAM, POLG2, TXNL4B, ANKRD26, WDR55, FOXC1, MYO9B, NEK9, EPHB4, DNAAF11, DUSP2, FHOD1, SLC66A3, AICDA, PKD1, CAD,
ATXN1, VPS72, ITSN1, RGS14, TBC1D2, IFT22, PRDM12, NDUFAF5, EXOSC7, MAP4K1, CPLANE1, BMP1, PDZK1, COL1A1, GRAMD2B, UPK1B, FNBP1, COL5A1, TRAF4, PDE6G, NIT1, SLC43A3, HLTF, CBX1, TRIM5,
SULF1, CARD14, AGGF1, PIK3R1, ELN, BPTF, XPC, ANKRD36, TLK1, CEP72, GMIP, SERTAD3, BATF3, IFI44, NYNRIN, SCARA3, SIRT4, TNFRSF8, MKRN3, FAT4, SH2D1A, LMO7, EIF2B2, CACNG5, IGSF3,
BGN, PMCH, PTPN13, PAXIP1, MAB21L2, HTR1F, ALDH18A1, CLEC2D, POFUT1, HAND1, PNPO, CD99, ARID3A, SEC23IP, LRRC32, SHOX, AKAP13, RBCK1, SFTPA2, DESI1, FBLN2, WNT2B, TGIF2, DDX60, ADA,
ADAM12, HSF2BP, STK10, NBEAL2, CLIP3, DOK4, ECH1, ZFHX3, IL3RA, SYMPK, PHF7, TNK2, TRIP11, OSR2, FHIP2B, H2BC15, BBS4, P2RX3, CDKN2A, SMAD6, ZNRF4, IL32, N4BP3, ZHX3, SERPINA10,
PSG4, DCAF6, HNF1B, ALPI, AKR1C2, KDM8, LIMA1, GALNT2, IFI30, ITGAV, AMACR, CD80, UIMC1, RSAD1, GFRA1, ZNF324B, CDC123, SEM1, NKX6-1, HIGD2A, FAM30A, MTOR, LMCD1, ZNF197, SERPING1,
UBR5, ORC2, CBX6, DCUN1D2, LNPEP, GPRC5C, PRB3, ZNF79, PCDHA2, MGAT4B, MEGF6, YEATS2, RUNX3, TRPM2, MYLK3, DZANK1, SH3PXD2A, CACNB4, RHBG, LGALS14, SH2D4A, PTGER1, AOPEP, EXOC6B, BICC1,
NPM3, JCAD, DRD1, FOXD2, PDS5B, WNT5A, ID2, LUM, RPL39L, TBX1, LTBP2, FSTL3, KATNIP, MRE11, RNF31, NR6A1, IL2, DKK3, COASY, MRC2, LZTS3, MINDY2, PSMD5, INPP5A, ETHE1,
PDIA5, OAS3, CCL22, UPF3B, CCN5, SYNC, DUSP10, TLL2, RNF121, CEP55, PRPF40A, S100A4, KCND1, MPRIP, FBRS, GLT8D1, GABRE, GBF1, PPP1R13L, GAPDHS, BLMH, EIF4G3, DONSON

Set: BRD-K31230200
